TESK1 knockdown 96h A549
Homo sapiens, Enrichr library L1000 Kinase and GPCR Perturbations

Set type: genes differentially expressed after knockdown, knockout, mutation or overexpression of the named gene
Resource: https://clue.io/

Up-regulated or higher (300):
MTUS2, MAST2, CPLANE1, GNAT1, EEF1G, PRKCQ, RPS10, RPS23, PGM5, MUSK, MLL4, SHANK1, POLR1C, EEF1A1, DTX3, PDX1, GRM8, SAP30L, LINC02249, POFUT2, APC2, CHRND, SLC4A5, SCAND2P, SLC24A1,
PRUNE1, ZNF324, RPS27, MYO3A, IVD, ADAMTSL2, TTLL3, ATAT1, DCAF4, BBS1, RPL41, TONSL, TECPR2, KANSL3, DPF3, GPR137, RPL32, NR1I2, RABGGTA, PFDN6, PLEKHH3, RPL7A, TBC1D29P, RPL39, SIGLEC8,
PPIA, GSTM4, FGF12, PRDM9, NCAM1, DNAJC28, KCNAB3, ZNF197, KCNK10, PCDH11X, AZGP1P1, CNOT4, CADM4, DCHS2, MAPRE3, STMN3, PTPN21, DCTN2, GLP2R, HDAC6, ELAC1, HTR2C, VSX1, COLQ, NPR2,
PRKN, MAD2L1BP, OR12D2, RO60, ZNF155, DOCK9, RPL13A, ABCD2, RPL19, SYT5, ARMC9, RPL23A, MFNG, GAPDH, PLA2R1, DLX6, CES1P1, ZNF3, NEUROG3, ERC2-IT1, XYLB, RPS18, DST, WDR59, RAB40A,
MIP, DHRS12, CTIF, DHX34, ADCY8, DNAAF1, ZCCHC14, GPR25, RPLP1, RASAL2, MKRN7P, GPR157, NEUROD2, ZFHX2, VPS37A, S1PR2, ESS2, RPL3, IFNA6, FN3K, ZNF771, TRAF6, TPT1, STOML1, IRGQ,
RPL9, ZNF614, MSI1, KCNC4, PPIEL, WAPL, COQ8B, TUBGCP4, HCG4, MTNR1B, SLC6A2, RPLP0, C6orf15, B3GNT1, NIPAL3, SLC4A1AP, PDGFB, KLRA1P, MEAK7, HES2, BTN2A2, ADGRF1, RPS15, TRIM46, SCRN3,
MED9, CT62, RPL37, GPR75, SLC22A17, OBSL1, TNNI3K, DRD3, ZNF460, RPL34, H2AC15, SP3P, SLC38A7, DYRK1B, LPAL2, LCMT2, DOP1A, MUS81, AFDN, DPYSL4, VPS53, RORB, ADCK2, ANK1, IGH,
RPS13, NEU2, ROS1, ZNF444, ADRA1A, HAND2, CPLANE2, EIF2B2, TACR1, IFT38, ZHX3, TTC12, BLZF1, AGFG2, ZSWIM1, RPS28, ADAMTS7, GRK4, TSKS, IQSEC3, FCGR1A, TRPC7, KCNQ4, MBD1, FAM86C1P,
PHAF1, SLC12A9, ST7L, RXRB, AMOT, ZNF132, TTLL1, SLC12A4, ACOXL, URB1, PHKG2, RPL21, TNPO2, PIDD1, LINC03124, ADCYAP1R1, RNPS1, ZBTB7A, KCNC2, MBL1P, CCT8, KCNK15, DDX49, TRMT61A, TRMT44,
ZKSCAN5, HPS1, LRIT1, MAPK8IP3, CACNA1B, C8orf44, UBC, ZNF696, WDR46, MZF1, NYX, DALRD3, CD2BP2, MAPK11, ATP1B4, SLC26A1, MASP2, MTF1, AFF2, IRS4, C5AR2, OR3A2, PSORS1C1, ADAM30, ZNF304,
SIX5, LINC01558, HIC1, USP49, ZNF224, B9D2, ZNF576, UTP14A, TCFL5, ADCY9, TAOK2, COQ8A, L3MBTL1, RPL27, ZNF484, CNGB1, SYF2, RPS4X, EEA1, PHLDB1, FAM90A1, UCN, CYP2U1, HTR7, FNDC8,
PIK3R4, OGFR, SEMG2, RPL30, ERCC2, LFNG, LOC284244, RPL10, CFAP410, RGS6, KLF17P1, RNF25, RPS24, SLC49A3, TMC7, TCP10L, HOXD9, SUPT7L, SEMA7A, TAS2R14, OR7A10, GPN2, TNXB, SMG6, ZNF79

Down-regulated or lower (300):
ABCC2, ACKR2, ACKR5, ACO1, ACSM1, ADAM5, ADGRE3, ADGRG1, ADRA1D, AGTR2, AIRE, ALDH1A1, ALDOAP2, AMBP, ANXA7, ARHGAP1, ARHGAP11A, ARHGAP26, ARHGEF16, ARHGEF38, ASPH, ATG10, ATP6V0B, AURKA, BLTP3B,
BTG4, C1orf159, C5, CA5B, CA9, CABP5, CASC3, CBX8, CCDC15, CCDC86, CDC14A, CDC25C, CDK5RAP2, CEACAM3, CENPN, CFAP70, CGGBP1, CLEC4E, CLPX, CLTA, CMPK1, CNGB3, CNOT9, CNTLN, CREB3L1,
CREM, CXCR1, DCTD, DIAPH3, DNMT3L, DPM2, DRD4, DRICH1, DSCC1, EIF4G2, EIF5, EPB41, ERG, ERN2, ETV1, ETV4, EZH2, FA2H, FAM120A, FAM20B, FAM66D, FANCA, FBXO24, FBXO4, FBXO5,
FGA, FGF16, FGL1, FOXD3, FOXH1, FSCN3, FSHR, FUT5, FXYD7, GABRA5, GABRR2, GAD2, GAS8-AS1, GCC1, GCFC2, GCM1, GFM1, GID8, GLE1, GNB1, GNPTAB, GPR107, GPR52, GTPBP1, GTPBP10,
GUCA1B, H3C8, H6PD, HFE, HIVEP3, HJURP, HMG20B, HNF1A, HNRNPA3P1, HNRNPK, HRH2, HTR4, IARS2, ICE2, IGFBP3, ILRUN, INCENP, INSL4, IQSEC2, ISCA1, ITGAE, ITGB1, ITGB5, JPT2, JUND,
KCNA4, KCNAB1, KIF25-AS1, KLF15, KRT35, KRT38, KRT81, KRT83, KRT85, KRTAP4-7, KRTAP9-9, LGMN, LILRA6, LILRB3, LIMD1, LOC100129250, LOC100131532, LOC100287483, LOC80054, LOXL3, LPAR4, LPGAT1, LRRC37BP1, LRRC41, LUZP4,
MAP3K10, MAPKAPK5-AS1, MAS1, MBOAT7, MIF, MKI67, MMP15, MNX1, MPZL1, MRPL20, MSN, MT4, MUC5AC, MYH15, MYO10, MYO19, MYO9B, N4BP2L1, NADK, NCOA3, NCR1, NDST3, NDUFAF5, NIPSNAP1, NOP56,
NPC1, NR2F6, NR6A1, NRF1, NTN1, NTSR2, NUP188, OLAH, ONECUT2, OPRL1, OPRM1, OR10C1, OR2S2, OR2W1, OR7A5, OR7E24, P2RY10, P2RY4, PACC1, PAPPA, PARP1, PARPBP, PCBD1, PCIF1, PCSK2,
PDE4D, PDK3, PFKL, PFN1, PGM1, PIGO, PISD, PKD2L1, PKMYT1, PLA2G3, PLAA, PLIN2, PLK4, PMF1, POLG2, POLR2L, PPFIBP2, PPIAL4A, PPP1R2C, PPP2R1B, PPP2R5A, PRAMEF12, PRDM5, PRO2964, PRPH2,
PRY, PSMC3IP, PSMD9, PSME2, PTBP1, PXN, RAB3IL1, RABL6, RAD51, RAD54L, RDH8, RIN3, RNF7, RPH3A, RPN1, RRAGA, SBNO1, SCN10A, SCN11A, SIGLEC5, SLC11A1, SLC12A5, SLC30A5, SLC4A2, SLC5A5,
SLC66A3, SLCO5A1, SMARCC1, SMC4, SMG7-AS1, SMIM2, SMOX, SPG21, SQSTM1, SRBD1, SREK1, SSX7, ST7, STIL, SUMO2, SYNGR4, SZRD1, TAAR2, TAPT1, TBL1Y, TCF20, TCF3, TDRD1, TEDAR, THOC5,
TIMELESS, TMEM268, TMEM97, TMPO, TMPRSS5, TNP2, TOP3A, TOPORS, TRGV5, TRPM1, TSC22D3, TTLL4, TXNRD2, UBE4B, UNKL, USH2A, USP12, VENTXP1, VPS33A, VWA1, ZNF208, ZNF236, ZNF335, ZNF384, ZNF639
